Organism: Homo sapiens
Source: Harmonizome dataset Tahoe Therapeutics Tahoe 100M Perturbation Atlas
Set type: drug perturbation
Association: gene-drug perturbation associations by differential expression of gene following drug perturbation
Measurement: gene expression by RNA-seq

Increased expression (100):
HSP90AA1, TOP2A, MKI67, SOX6, MACROD2, NAV2, SYNE2, SMC4, CENPF, ENO1, CITED2, SDK1, BMP10, EEF2, PKM, GLI3, RPL3, RRM2, HNRNPA2B1, DIAPH3, MYO5C, SRRM2, CALM2, GSE1, PRELID2,
ITGA6, PCBP2, ASPM, IMMP2L, UNC13A, ATAD2, MYH9, PPP3CA, CKAP5, EEF1A1, SHC1, EIF5, XPO1, POTEF, RFC3, APLP2, TPM3, KIF5C, PCM1, SPTBN1, ANKS1B, PHLDA1, HSPA8, TMBIM6, HJURP,
GPD2, KIF11, FN1, FAT1, TPX2, EGLN1, ANKRD36, PTMS, GALNT10, LONRF2, KIF5B, NUSAP1, TPM4, CENPE, KIF23, CCDC88A, TMPO, CEP112, SEPTIN9, SPTAN1, AKAP12, CKAP2, TAC4, ANLN, NCAPG2,
CEP128, PRKDC, KTN1, MMS22L, H1-4, XKR6, MACF1, EML4, RPL21, HELZ, PFKFB4, WWOX, KNL1, IGFBP3, ZMIZ1, TJP1, SSH2, AHNAK, BUB1B, ARHGAP11A, CHD3, HNRNPF, CSF1, HILPDA, GSPT1

Decreased expression (100):
HSPA5, PTMA, GAPDH, ENOX1, ZFAND3, ANK2, GARS1, CPED1, SCD, RTN4, TPT1, GOLGA4, LOC112694756, S100A6, INPP4B, EXT1, TTC3, LDHA, SLC7A11, MINDY2, IARS1, DSCAM, VCL, MTHFD1L, RPL35A,
HDLBP, EIF1, TMEM41B, CRIM1, CACNB4, ZCCHC7, ITGB1, TMSB4X, ANKRD11, ACTG1, RPS6, NCEH1, ASNS, EIF2S2, CD55, COG5, RBM39, NFAT5, SLC7A1, ERO1A, TAF1D, RBMS3, RRBP1, EGFR, JMJD1C,
NT5C2, RPL11, CARS1, SAMD4A, AHI1, SQSTM1, DOCK3, SEC24D, FBXO11, PPP2R2A, ZEB1, RHBDD1, TEAD1, NBEA, PABPC1, FLNB, NFE2L2, HSPA9, RPS23, CDC42BPA, RPS24, SEC31A, PHF3, OSMR, FOXP1,
TAS2R14, ANKRD17, ADNP, CDK13, PNISR, STAT1, TBL1X, HLA-B, CMSS1, PHF14, NAP1L1, EIF4A2, HM13, SLC1A3, YARS1, RPL9, CCND1, MAPK8, RPL13A, PYGB, TNFRSF10B, ZNF217, VPS13A, PICALM, CYB5B

Set: Pyridoxine (hydrochloride)_SNU-1
Pyridoxine (hydrochloride) perturbation in SNU-1 cell line (Tahoe Therapeutics)
